betonicine-3745
Homo sapiens, Harmonizome dataset CMAP Signatures of Differentially Expressed Genes for Small Molecules

Set type: small molecule perturbation
Association: gene-small molecule associations by differential expression of gene following small molecule perturbation
Measurement: gene expression by microarray

Increased expression (100):
- A4GALT (alpha 1,4-galactosyltransferase (P1PK blood group))
- AAGAB (alpha and gamma adaptin binding protein)
- ADRA1D (adrenoceptor alpha 1D)
- ARC (activity regulated cytoskeleton associated protein)
- ARTN (artemin)
- ATG10 (autophagy related 10)
- BBC3 (BCL2 binding component 3)
- CACNG1 (calcium voltage-gated channel auxiliary subunit gamma 1)
- CASP10 (caspase 10)
- CD177 (CD177 molecule)
- CEACAM5 (CEA cell adhesion molecule 5)
- CLCN4 (Cl-/H+ antiporter 4)
- CLEC2B (C-type lectin domain family 2 member B)
- COL1A1 (collagen type I alpha 1 chain)
- COL3A1 (collagen type III alpha 1 chain)
- COL4A6 (collagen type IV alpha 6 chain)
- COL8A1 (collagen type VIII alpha 1 chain)
- CRHR2 (corticotropin releasing hormone receptor 2)
- CTSZ (cathepsin Z)
- CYBA (cytochrome b-245 alpha chain)
- DESI2 (desumoylating isopeptidase 2)
- DIMT1 (DIM1 rRNA methyltransferase and ribosome maturation factor)
- DIO2 (iodothyronine deiodinase 2)
- DKFZP434C153
- DMP1 (dentin matrix acidic phosphoprotein 1)
- DNAJB12 (DnaJ heat shock protein family (Hsp40) member B12)
- DOK1 (docking protein 1)
- DPYSL4 (dihydropyrimidinase like 4)
- DSCAM (DS cell adhesion molecule)
- DUSP2 (dual specificity phosphatase 2)
- EDN1 (endothelin 1)
- EDRF1 (erythroid differentiation regulatory factor 1)
- EGR1 (early growth response 1)
- F2RL3 (F2R like thrombin or trypsin receptor 3)
- FBXW10B (F-box and WD repeat domain containing 10B)
- FGF22 (fibroblast growth factor 22)
- FLJ11292
- FLRT2 (fibronectin leucine rich transmembrane protein 2)
- FLT4 (fms related receptor tyrosine kinase 4)
- FRMD4A (FERM domain containing 4A)
- FRS3 (fibroblast growth factor receptor substrate 3)
- GAP43 (growth associated protein 43)
- GFER (growth factor, augmenter of liver regeneration)
- GNG3 (G protein subunit gamma 3)
- GRK5 (G protein-coupled receptor kinase 5)
- HABP4 (hyaluronan binding protein 4)
- HSF1 (heat shock transcription factor 1)
- HTR1F (5-hydroxytryptamine receptor 1F)
- IGLJ3 (immunoglobulin lambda joining 3)
- IL36G (interleukin 36 gamma)
- KIR2DL5A (killer cell immunoglobulin like receptor, two Ig domains and long cytoplasmic tail 5A)
- LOC100294391
- LY9 (lymphocyte antigen 9)
- MEF2D (myocyte enhancer factor 2D)
- MMP14 (matrix metallopeptidase 14)
- MYL10 (myosin light chain 10)
- NCOR2 (nuclear receptor corepressor 2)
- NCR2 (natural cytotoxicity triggering receptor 2)
- NIPAL2 (NIPA like domain containing 2)
- NPY6RP (neuropeptide Y receptor Y6, pseudogene)
- NTRK1 (neurotrophic receptor tyrosine kinase 1)
- ONECUT2 (one cut homeobox 2)
- PARP11 (poly(ADP-ribose) polymerase family member 11)
- PBXIP1 (PBX homeobox interacting protein 1)
- PDE6C (phosphodiesterase 6C)
- PHF20 (PHD finger protein 20)
- PIGR (polymeric immunoglobulin receptor)
- PLEKHS1 (pleckstrin homology domain containing S1)
- PLK3 (polo like kinase 3)
- PRB1 (proline rich protein BstNI subfamily 1)
- PRM1 (protamine 1)
- PTGS1 (prostaglandin-endoperoxide synthase 1)
- PTPN21 (protein tyrosine phosphatase non-receptor type 21)
- PVR (PVR cell adhesion molecule)
- RASGRP2 (RAS guanyl releasing protein 2)
- RGS4 (regulator of G protein signaling 4)
- RNF5 (ring finger protein 5)
- RPL10 (ribosomal protein L10)
- SDHB (succinate dehydrogenase complex iron sulfur subunit B)
- SFRP1 (secreted frizzled related protein 1)
- SGCD (sarcoglycan delta)
- SLC25A37 (solute carrier family 25 member 37)
- SLC66A1 (solute carrier family 66 member 1)
- STAB2 (stabilin 2)
- SULT4A1 (sulfotransferase family 4A member 1)
- TBX1 (T-box transcription factor 1)
- TBX6 (T-box transcription factor 6)
- TCL6 (T cell leukemia/lymphoma 6)
- TFCP2L1 (transcription factor CP2 like 1)
- TLK1 (tousled like kinase 1)
- TMEM259 (transmembrane protein 259)
- TNFRSF4 (TNF receptor superfamily member 4)
- TP53I11 (tumor protein p53 inducible protein 11)
- TSC22D2 (TSC22 domain family member 2)
- TSPAN32 (tetraspanin 32)
- UBE2B (ubiquitin conjugating enzyme E2 B)
- VPS45 (vacuolar protein sorting 45 homolog)
- XYLB (xylulokinase)
- ZFP36L2 (ZFP36 like 2 zinc finger CCCH-type)
- ZNF140 (zinc finger protein 140)

Decreased expression (97):
CNPY4, ARPIN, ZFP30, CRY2, IL22, MDM4, GNG4, VGF, CAMK4, NIPSNAP3B, TIMP4, COBL, LSM14B, PLEKHB1, KRT37, SPEG, EGF, PCDHA9, DRC8, MRNIP, MLYCD, HSF2BP, RHBDF2, CLSTN3, PRELID3A,
FAM204A, FAM120C, RALGPS1, ZNF516, HOXA4, GNA13, SCD5, MYOZ3, RSPH14, RGCC, PRAMEF10, UNC119, TIGD6, ASH1L, METTL16, BIRC7, ZCWPW1, GNA14, DOK5, ICAM4, KLRG1, RPL13P5, SYNGR3, NSUN6, IFT22,
THNSL1, SLITRK5, MAGEA3, ABCB8, SPANXC, SYNE3, PACS1, BET1L, KRT86, RAB30, GLB1L, FCER1G, C3, RNF39, PGLYRP4, GCNT1, HOXA7, DYM, MCMBP, ZNF749, ZNF573, GNL3LP1, IFI6, MINDY1, C1QTNF3,
NPHP1, CHRM3, HAO2, S1PR1, DNM3, CDH19, DECR2, SLC3A1, H1-3, RNF126P1, SULT1B1, ARSB, ZNF442, CEP97, PTPRS, C1R, TRABD, FLVCR2, UBOX5, ADAMTS12, PSMB9, SARS2
